# Bisphenol A-610 mg/kg in Corn Oil-Rat-Spleen-1d

Organism: Rattus norvegicus
Source: Enrichr library DrugMatrix
Set type: genes differentially expressed in rat or human cells and tissues after a compound
Resource: https://ntp.niehs.nih.gov/drugmatrix/

Up-regulated or higher (304):
Cd74, Notch2, Apoe, Ei24, Tob2, Cdh1, Ube2z, Kmt2c, Cd36, Fech, Nup210, Rhog, Uhrf2, Itm2c, Slc25a3, Pcolce, Atp6ap2, Lypla2, Uba2, Dusp3, Atm, Runx1, Fcgr3a, Pik3cd, Acyp1,
RGD1565157, Rhoa, Tmem50a, Prr13, Tpt1, Hmox1, Fcgrt, Lsp1, Alas2, Sema6d, Akr1a1, Cnot2, Shisa5, Hif1a, Cr1l, Anapc5, Marcks, Ptpro, Nap1l4, Arhgap27, LOC100125365, Btf3, Zfp36l1, Cnppd1, C1qa,
Lamtor1, Anp32a, Ybx3, Tatdn2, Eva1b, Tmed9, Btg2, Nnt, Nherf1, Tubb5, Rere, Xpo7, Rnase4, Psmc5, Ifit1, Ctbp1, Spcs3, Niban2, Maf, Mrfap1, Hip1r, Arhgap45, Dstn, Atrnl1, Psmb9,
Coa5, Txnip, Gdi2, RGD1561181, Cnpy3, C1qb, Sumo3, Rack1, Pcbp1, Clns1a, Wbp2, Myh9, Rad23b, Calm3, Slpi, Mdh2, Slc40a1, Gpsm3, Ttyh3, Tmed7, Secisbp2l, Rps8, Plbd1, Glul, Bpgm,
C1qc, Pgam1, Prdx1, Hsbp1, Dennd5a, Cs, Rheb, Fmnl3, Rpl32, Mgp, Serpinb9, Cox5a, Septin4, Prdx2, Eln, Ppfibp1, Slco2b1, Ubl3, Pnp, Stard7, Npc2, Minpp1, Ccl5, Nr1h3, Ccl6,
Tns1, Lcp1, Ip6k1, Pccb, Pon2, Srgn, Cxcl12, Prex1, Pola2, C1qbp, Tmcc2, Cd53, Mkrn1, Selenop, Egln1, Atp5mc3, Fbln5, Nfib, Inpp5b, Gpx3, S100a9, Trim28, Esam, Fbh1, Ptpn11,
Taldo1, Cltc, Tceal9, Cnp, Cdc42, Col4a1, Atp5pb, Osbpl9, Gc, RT1-Da, Cd63, Pfdn2, Sparc, Smap2, Pfdn5, Bcap31, Bnip3l, Fermt3, Cdv3l1, Rpl10, Mtarc2, Ifngr1, Copa, Ermp1, Pacc1,
Calm2, Tsen34, Lrg1, Cuta, Gstm1, Cib1, Casp2, Mfge8, Psmd2, Ppp3ca, Hnrnpk, Prelid1, Tmem51, Ldha, Rnf130, LOC100910973, C19h1orf198, Flna, RGD1563521, Sub1, Txn1, Capg, Ndfip1, Sf3b2, Immt,
Arf4, Wipf1, Grn, Ccni, Vdac3, Ninj1, C17h6orf62-ps1, LOC366772, Gga3, Vim, Tm9sf4, Vmp1, Cisd1, Bri3, Mrpl17, Pnrc1, Alad, Eif5, Pttg1ip, Lrba, Ldhal1, Cd47, Rps3a, Fam117a, Loxl1,
Cav1, Arrb2, Jchain, Hnrnpa1, Nek7, Guk1, Tyrobp, Msmo1, Psmd11, Ndel1, Pofut2, Maf1, Ypel3, Sypl1, Diaph1, Fcna, Ucp2, Ctdsp1, Vsir, Clec4a3, Tln1, Degs1, Rasa3, Gstp1, Rps10,
Dnase1l3, Eif4g2, Sec31a, Dapk1, Irf2bpl, Ndufb5, Lamp2, Msln, Tmem176a, Ppp1cc, Ltbp4, Arl2bp, Rpia, Gsr, Ap2m1, Hprt1, Tspan3, Ramp2, Acp5, Arhgdib, Mier1, Selenof, Lyz2, Adgre5, Laptm5,
Atosb, Pld4, Nedd4, Dnpep, Rnf10, Smpd1, Gnb1, Plbd2, Psme1, Septin9, Nek9, Clu, Snw1, Ppp2cb, Acsl4, Glb1, Herpud1, Rela, Ece1, Fads1, Snx3, Mknk1, Rnps1, Rps17, Tcf4,
Cfl1, Vegfa, Akr1b1, Myadm

Down-regulated or lower (296):
Nxt1, Limd2, Mrpl28, Selenow, Farsb, Dnajc9, Cd40, Cyp1a1, Psma5, Tmem256, Vamp4, Shmt2, Swi5, Cox7b, Akap4, Hmbs, Csrp1, Eif4e2, Slk, Tacr1, Popdc2, Ube2l6, Rps20, Micos10, Myo9b,
Arf5, Tsc22d4, Slc7a9, Stx1b, Clta, Rexo2, Gmfg, Srrm2, Dek, Pum1, Rnpc3, S100a4, Id2, Smad5, Rai14, Mrpl43, Use1, Pop5, Tardbp, Pcsk7, Hspe1, Atp6v1c1, LOC685548, Helz2, Hmgb1,
Hspg2, Ndufa5, Anapc11, Qki, Hmgn3, Pgap6, Vps36, Ptpn7, Abi1, Rpl10a, Capn15, Abhd8, Cops9, Efr3a, Mrpl18, Atp5f1c, Srsf5, Sh2b1, Papss1, Gpha2, Prpf38b, Adra1b, Sars1, Bach1, Pip5k1c,
Trnt1, H2az2, Lsm5, Icam1, Ccng1, Ddx24, Rab24, Rpl39, Samm50, Nipsnap1, Mycbp2, Rnasel, Ccdc174, Ncoa3, Stmn1, Mau2, Atp2b1, Sms, Foxa3, Med1, Ddx6, Rps11, Cndp1, Lage3, Usp2,
Srrm1, Psmc2, Tln2, Snx5, Hypk, Atp5f1d, Sft2d1, Urod, Eif3h, Chkb, Pdia3, Ppp4r3a, Rbm39, Paxx, Sert1, Rps7-ps20, Gpbp1, Actl6a, Macroh2a1, Trpm7, Snrnp27, Bola3, Rbbp7, Vipr1, Rpl12,
Slu7, Ran, Tmem134, Rps15, Fcmr, Fcf1, Abtb2, Psma4, Cycs, Ccnt2, Tbce, Lamp1, Smim7, Gatad2b, Mag, Kel, Ctnnbl1, Pkd2, S100b, Papola, Nptxr, Clk4, Ca2, Capn9, Nlgn2,
Rps19, Arl5c, Kcna2, Adora3, Eef1b2, Khk, Atp5mf, Zfp513, Spon2, Blk, Slc7a12, Gpr21, Ints14, Fth1, Glod5, Asic3, Zeb1, Serpini2, Srp68, Ewsr1, Pilrb2l2, Nop10, Lyar, Mepce, Irf7,
Ghdc, Vdac2, Gstt3, Ptprj, Rrp1, Septin2, Ppp1ca, Rpl23, Ccdc12, Hand1, Ssr3, Tbca, Hmgn1, Pabir1, Slc4a1, Cnot9, Emc10, Morc3, Tpsb2, Pth2r, Npy, Plac8, Ibsp, Chst10, Spop,
Pts, Cenatac, Mmp2, Dhrs11, Tagln, Ptpn18, Pecr, Jmjd1c, Ywhah, Cnot10, Ankrd13a, Hectd1, Cd37, Cks2, RT1-DMb, Psmb4, Stat2, Kdm5b, Hspa8, Rrp7a, LOC685020, Dazap1, Zcchc7, Atp5mc1, Prpsap2,
Arpc1b, Mrps5, RBMXRT, Banf1, Ubl4a, Cyp1b1, Cavin1, Ppm1f, Ctsh, Pck2, Krt15, Baz1b, Mrps28, Abcb10, Dohh, Pcmtd2, Map2k5, Anapc2, Psma2, Nap1l1, Ndufv2, Rbis, Vapb, Hrg, Psmb3,
Clcn1, Akap17a, Katnbl1, Eif5b-ps1, Cox7a2l, Mgat3, Eif4a1, Tmem14c, Rnaset2, Scn4a, Ybx1, Hrk, Rpl6, Rmnd5a, Tcof1, Gar1, Sfpq, Mpp1, Prph, Galnt2, Lgals3, Baat, Sstr2, Aif1, Bud23,
Nsun2, Anxa1, Eif3a, Prg2, Ptgds, Akap8l, Sult2a2, Pcyt1a, Eif2s1, Trir, Hacd2, Rpl35a, Commd4, Inhbe, Dusp2, Vps51, Asxl1, Top1, Cops4, Npm1, Cotl1
